Organism: Homo sapiens
Source: Harmonizome dataset Tahoe Therapeutics Tahoe 100M Perturbation Atlas
Set type: drug perturbation
Association: gene-drug perturbation associations by differential expression of gene following drug perturbation
Measurement: gene expression by RNA-seq

Increased expression (100):
- DOCK4 (dedicator of cytokinesis 4)
- NRCAM (neuronal cell adhesion molecule)
- FNDC3B (fibronectin type III domain containing 3B)
- DCBLD2 (discoidin, CUB and LCCL domain containing 2)
- TNPO1 (transportin 1)
- ASPH (aspartate beta-hydroxylase)
- PM20D1 (peptidase M20 domain containing 1)
- LSAMP (limbic system associated membrane protein)
- P3H2 (prolyl 3-hydroxylase 2)
- SLC7A2 (solute carrier family 7 member 2)
- NRG1 (neuregulin 1)
- PTEN (phosphatase and tensin homolog)
- SRGAP1 (SLIT-ROBO Rho GTPase activating protein 1)
- TBC1D8 (TBC1 domain family member 8)
- BDNF (brain derived neurotrophic factor)
- COL5A2 (collagen type V alpha 2 chain)
- GBE1 (1,4-alpha-glucan branching enzyme 1)
- NEK7 (NIMA related kinase 7)
- GPC6 (glypican 6)
- BCAR3 (BCAR3 adaptor protein, NSP family member)
- AGFG1 (ArfGAP with FG repeats 1)
- CENPF (centromere protein F)
- SMURF1 (SMAD specific E3 ubiquitin protein ligase 1)
- PTPN14 (protein tyrosine phosphatase non-receptor type 14)
- SLC38A2 (solute carrier family 38 member 2)
- SLC2A13 (solute carrier family 2 member 13)
- EXT1 (exostosin glycosyltransferase 1)
- ARHGAP29 (Rho GTPase activating protein 29)
- PTBP2 (polypyrimidine tract binding protein 2)
- MED13L (mediator complex subunit 13L)
- RTN4 (reticulon 4)
- CHD1 (chromodomain helicase DNA binding protein 1)
- SDK1 (sidekick cell adhesion molecule 1)
- ACTR3 (actin related protein 3)
- TENT4A (terminal nucleotidyltransferase 4A)
- RBM25 (RNA binding motif protein 25)
- HIF1A (hypoxia inducible factor 1 subunit alpha)
- DHX15 (DEAH-box helicase 15)
- SMOC1 (SPARC related modular calcium binding 1)
- UGCG (UDP-glucose ceramide glucosyltransferase)
- TRIO (trio Rho guanine nucleotide exchange factor)
- PSMD14 (proteasome 26S subunit, non-ATPase 14)
- GPAT3 (glycerol-3-phosphate acyltransferase 3)
- AKAP13 (A-kinase anchoring protein 13)
- CLINT1 (clathrin interactor 1)
- DIAPH3 (diaphanous related formin 3)
- BRAF (B-Raf proto-oncogene, serine/threonine kinase)
- GPRIN3 (GPRIN family member 3)
- EPB41L3 (erythrocyte membrane protein band 4.1 like 3)
- CUL3 (cullin 3)
- MNAT1 (MNAT1 component of CDK activating kinase)
- PHLDB2 (pleckstrin homology like domain family B member 2)
- B4GALT5 (beta-1,4-galactosyltransferase 5)
- RAD51B (RAD51 paralog B)
- BTBD10 (BTB domain containing 10)
- SRSF4 (serine and arginine rich splicing factor 4)
- CAMTA1 (calmodulin binding transcription activator 1)
- SNX13 (sorting nexin 13)
- ANLN (anillin, actin binding protein)
- NUP58 (nucleoporin 58)
- SMG7 (SMG7 nonsense mediated mRNA decay factor)
- PCBP3 (poly(rC) binding protein 3)
- ZNF292 (zinc finger protein 292)
- ADAM9 (ADAM metallopeptidase domain 9)
- ATP13A3 (ATPase 13A3)
- KDM6A (lysine demethylase 6A)
- SFPQ (splicing factor proline and glutamine rich)
- CDK6 (cyclin dependent kinase 6)
- MYO10 (myosin X)
- PTPN12 (protein tyrosine phosphatase non-receptor type 12)
- LIN7A (lin-7 cell polarity scaffold A)
- FBXL5 (F-box and leucine rich repeat protein 5)
- ARHGAP26 (Rho GTPase activating protein 26)
- WWOX (WW domain containing oxidoreductase)
- HNRNPR (heterogeneous nuclear ribonucleoprotein R)
- MAN2A1 (mannosidase alpha class 2A member 1)
- ENAH (ENAH actin regulator)
- DIDO1 (death inducer-obliterator 1)
- WWTR1 (WW domain containing transcription regulator 1)
- ETNK1 (ethanolamine kinase 1)
- FAM3C (FAM3 metabolism regulating signaling molecule C)
- RASA2 (RAS p21 protein activator 2)
- ATP2B1 (ATPase plasma membrane Ca2+ transporting 1)
- AGTPBP1 (ATP/GTP binding carboxypeptidase 1)
- CTNNAL1 (catenin alpha like 1)
- ADARB2 (adenosine deaminase RNA specific B2 (inactive))
- ANKUB1 (ankyrin repeat and ubiquitin domain containing 1)
- HNRNPA2B1 (heterogeneous nuclear ribonucleoprotein A2/B1)
- ANKRD11 (ankyrin repeat domain 11)
- STAT1 (signal transducer and activator of transcription 1)
- HIVEP3 (HIVEP zinc finger 3)
- TAS2R14 (taste 2 receptor member 14)
- PDE8A (phosphodiesterase 8A)
- PSME4 (proteasome activator subunit 4)
- PTBP3 (polypyrimidine tract binding protein 3)
- RBM33 (RNA binding motif protein 33)
- FEZ2 (fasciculation and elongation protein zeta 2)
- YWHAZ (tyrosine 3-monooxygenase/tryptophan 5-monooxygenase activation protein zeta)
- DPY19L1 (dpy-19 like C-mannosyltransferase 1)
- PALS1 (protein associated with LIN7 1, MAGUK p55 family member)

Decreased expression (100):
GAPDH, FN1, HSP90B1, CD55, VIM, TMSB10, HSPA5, ZC3HAV1, IGFBP3, CANX, PTMA, FTL, HSPD1, PDE3A, PGK1, RPLP1, EFNA5, B2M, S100A6, HSP90AB1, CXCL8, DDIT4, MT2A, RPL12, EIF1,
LDHA, NAMPT, MAML3, RPL19, ENO1, RPS6, GPRC5A, MYOF, RPL7A, TFPI2, CYP1B1, SCD, RPL31, S100A10, NAP1L1, PLCB1, TPT1, EEF2, EIF4A1, RPS12, SLC2A3, RPLP0, TAF1D, RPS23, RPS19,
TM4SF1, RPS16, P4HB, PDIA3, RPS3, PYGL, HLA-B, LIMCH1, TGFBI, DGKD, ABL2, PABPC1, SPAG9, BZW1, RPS8, MXI1, ELL2, RPL13A, ANXA2, ACTG1, HLA-A, RPS29, CTSL, RPL37A, WSB1,
PDGFA, PDE4D, P4HA1, RPL35A, GNAS, FAM13A, RPL37, SQSTM1, ERO1A, PDE10A, RACK1, SFTPA2, PRRC2C, RPL27A, RGS2, YBX3, TBXT, PKM, STC1, SMYD3, RPS14, TPI1, IFIT3, ESYT2, RPL34

Set: Benproperine (phosphate)_NCI-H460
Benproperine (phosphate) perturbation in NCI-H460 cell line (Tahoe Therapeutics)
